CPC009 HEPG2 6H-BRD-K18724229-10.0
Homo sapiens, Enrichr library LINCS L1000 Chem Pert

Set type: genes differentially expressed after treatment with a drug or compound
Resource: https://clue.io/

Up-regulated or higher (46):
- ADA (adenosine deaminase)
- ADCY9 (adenylate cyclase 9)
- AKT3 (AKT serine/threonine kinase 3)
- ALB (albumin)
- ALDOA (aldolase, fructose-bisphosphate A)
- ALPG (alkaline phosphatase, germ cell)
- AMZ2 (archaelysin family metallopeptidase 2)
- ARHGAP35 (Rho GTPase activating protein 35)
- ASGR1 (asialoglycoprotein receptor 1)
- ATP2B3 (ATPase plasma membrane Ca2+ transporting 3)
- ATP6V1F (ATPase H+ transporting V1 subunit F)
- BCKDHB (branched chain keto acid dehydrogenase E1 subunit beta)
- BEND5 (BEN domain containing 5)
- BRD3OS (BRD3 opposite strand)
- CACNA1C (calcium voltage-gated channel subunit alpha1 C)
- CD24 (CD24 molecule)
- CD40 (CD40 molecule)
- CDC45 (cell division cycle 45)
- CLEC1B (C-type lectin domain family 1 member B)
- CLPX (caseinolytic mitochondrial matrix peptidase chaperone subunit X)
- DDB2 (damage specific DNA binding protein 2)
- DDIT4 (DNA damage inducible transcript 4)
- EDEM2 (ER degradation enhancing alpha-mannosidase like protein 2)
- ETHE1 (ETHE1 persulfide dioxygenase)
- FAH (fumarylacetoacetate hydrolase)
- FBXL6 (F-box and leucine rich repeat protein 6)
- FER (FER tyrosine kinase)
- FN1 (fibronectin 1)
- GNL3L (G protein nucleolar 3 like)
- HIC2 (HIC ZBTB transcriptional repressor 2)
- HSPA14 (heat shock protein family A (Hsp70) member 14)
- IDS (iduronate 2-sulfatase)
- IL15 (interleukin 15)
- IL17RC (interleukin 17 receptor C)
- INVS (inversin)
- KAZALD1 (Kazal type serine peptidase inhibitor domain 1)
- KDM4C (lysine demethylase 4C)
- MAT2A (methionine adenosyltransferase 2A)
- NRCAM (neuronal cell adhesion molecule)
- POGLUT2 (protein O-glucosyltransferase 2)
- PRPF18 (pre-mRNA processing factor 18)
- RAF1 (Raf-1 proto-oncogene, serine/threonine kinase)
- RNF34 (ring finger protein 34)
- SPTAN1 (spectrin alpha, non-erythrocytic 1)
- THRA (thyroid hormone receptor alpha)
- TUBB6 (tubulin beta 6 class V)

Down-regulated or lower (42):
ZMYM2 IL6ST ETNPPL GH1 APEH IL13RA1 ACOX1 CTTN GOSR1 CBFA2T2 MBNL1 FNDC3A INF2 EIF1AX GABBR2 CD33 IGFALS ICAM3 IGF2BP2 AGPAT4 APOOL CANX RENBP KIAA0753 CHERP
ASRGL1 NYX PYGL PCLAF FAM234B PLA2G15 DSCR4 NUSAP1 CYP1A1 CALY BAZ2A DHRS2 EHD1 ADSL SPEN ATP6V0E1 ADCY2
